piperacillin-3763
Homo sapiens, Harmonizome dataset CMAP Signatures of Differentially Expressed Genes for Small Molecules

Set type: small molecule perturbation
Association: gene-small molecule associations by differential expression of gene following small molecule perturbation
Measurement: gene expression by microarray

Increased expression (99):
- BAIAP2 (BAR/IMD domain containing adaptor protein 2)
- MINDY1 (MINDY lysine 48 deubiquitinase 1)
- KIF25 (kinesin family member 25)
- MAP3K13 (mitogen-activated protein kinase kinase kinase 13)
- GOLGA8A (golgin A8 family member A)
- GRM2 (glutamate metabotropic receptor 2)
- CHRNA3 (cholinergic receptor nicotinic alpha 3 subunit)
- SMPD1 (sphingomyelin phosphodiesterase 1)
- MYH14 (myosin heavy chain 14)
- IDS (iduronate 2-sulfatase)
- GGT1 (gamma-glutamyltransferase 1)
- ARAP1 (ArfGAP with RhoGAP domain, ankyrin repeat and PH domain 1)
- SOX21 (SRY-box transcription factor 21)
- CYP19A1 (cytochrome P450 family 19 subfamily A member 1)
- GPR135 (G protein-coupled receptor 135)
- DGKQ (diacylglycerol kinase theta)
- CCDC121 (coiled-coil domain containing 121)
- SYNGR3 (synaptogyrin 3)
- PSG1 (pregnancy specific beta-1-glycoprotein 1)
- EVI5 (ecotropic viral integration site 5)
- EGR1 (early growth response 1)
- ADAM22 (ADAM metallopeptidase domain 22)
- NLRP3 (NLR family pyrin domain containing 3)
- GRM1 (glutamate metabotropic receptor 1)
- XPNPEP1 (X-prolyl aminopeptidase 1)
- SCAPER (S-phase cyclin A associated protein in the ER)
- RRAD (RRAD, Ras related glycolysis inhibitor and calcium channel regulator)
- SYT12 (synaptotagmin 12)
- HTR1E (5-hydroxytryptamine receptor 1E)
- MSLN (mesothelin)
- GPATCH4 (G-patch domain containing 4 (gene/pseudogene))
- PMCHL1 (pro-melanin concentrating hormone like 1 (pseudogene))
- CLPS (colipase)
- KCNC2 (potassium voltage-gated channel subfamily C member 2)
- PRAMEF10 (PRAME family member 10)
- OLFM1 (olfactomedin 1)
- VIPR2 (vasoactive intestinal peptide receptor 2)
- FGB (fibrinogen beta chain)
- CKMT2 (creatine kinase, mitochondrial 2)
- KLK10 (kallikrein related peptidase 10)
- FMNL1 (formin like 1)
- S100A5 (S100 calcium binding protein A5)
- CHRNA9 (cholinergic receptor nicotinic alpha 9 subunit)
- PLA2G2A (phospholipase A2 group IIA)
- MMP13 (matrix metallopeptidase 13)
- POM121L2 (POM121 transmembrane nucleoporin like 2)
- C3 (complement C3)
- HTR6 (5-hydroxytryptamine receptor 6)
- KALRN (kalirin RhoGEF kinase)
- BCAS1 (brain enriched myelin associated protein 1)
- TTC22 (tetratricopeptide repeat domain 22)
- CT62 (cancer/testis associated 62)
- CPA3 (carboxypeptidase A3)
- NCALD (neurocalcin delta)
- SPATA6 (spermatogenesis associated 6)
- TUBB7P (tubulin beta 7 pseudogene)
- CIB2 (calcium and integrin binding family member 2)
- ANK2 (ankyrin 2)
- MLN (motilin)
- TGM4 (transglutaminase 4)
- RNF17 (ring finger protein 17)
- GHRHR (growth hormone releasing hormone receptor)
- KLHL25 (kelch like family member 25)
- IL32 (interleukin 32)
- FCGR2C (Fc gamma receptor IIc (gene/pseudogene))
- GUCA1B (guanylate cyclase activator 1B)
- NMT2 (N-myristoyltransferase 2)
- PARP6 (poly(ADP-ribose) polymerase family member 6)
- ANKRD55 (ankyrin repeat domain 55)
- ATP9A (ATPase phospholipid transporting 9A)
- UAP1L1 (UDP-N-acetylglucosamine pyrophosphorylase 1 like 1)
- SIGLEC7 (sialic acid binding Ig like lectin 7)
- C4BPA (complement component 4 binding protein alpha)
- EGFL7 (EGF like domain multiple 7)
- LINC00260 (long independently transcribed non-coding RNA 260)
- TNPO2 (transportin 2)
- OSBPL10 (oxysterol binding protein like 10)
- STAT2 (signal transducer and activator of transcription 2)
- AMPH (amphiphysin)
- NUMA1 (nuclear mitotic apparatus protein 1)
- PMS2P3 (PMS1 homolog 2, mismatch repair system component pseudogene 3)
- TNS4 (tensin 4)
- TRIM29 (tripartite motif containing 29)
- ST3GAL2 (ST3 beta-galactoside alpha-2,3-sialyltransferase 2)
- SLCO1C1 (solute carrier organic anion transporter family member 1C1)
- PDE8B (phosphodiesterase 8B)
- CYP2C9 (cytochrome P450 family 2 subfamily C member 9)
- KCNAB1 (potassium voltage-gated channel subfamily A regulatory beta subunit 1)
- TBC1D2 (TBC1 domain family member 2)
- ARHGAP44 (Rho GTPase activating protein 44)
- GNAQ (G protein subunit alpha q)
- CDK18 (cyclin dependent kinase 18)
- CCL22 (C-C motif chemokine ligand 22)
- ANKH (ANKH inorganic pyrophosphate transport regulator)
- AHSP (alpha hemoglobin stabilizing protein)
- OR1G1 (olfactory receptor family 1 subfamily G member 1)
- SCD (stearoyl-CoA desaturase)
- ACP3 (acid phosphatase 3)
- FOLR1 (folate receptor alpha)

Decreased expression (100):
- AAAS (aladin WD repeat nucleoporin)
- AMT (aminomethyltransferase)
- ANG (angiogenin)
- ANKFY1 (ankyrin repeat and FYVE domain containing 1)
- ARHGEF26 (Rho guanine nucleotide exchange factor 26)
- ARRB2 (arrestin beta 2)
- ATAD5 (ATPase family AAA domain containing 5)
- AURKC (aurora kinase C)
- B3GNT3 (UDP-GlcNAc:betaGal beta-1,3-N-acetylglucosaminyltransferase 3)
- BCKDHA (branched chain keto acid dehydrogenase E1 subunit alpha)
- BCL11B (BCL11 transcription factor B)
- BEND5 (BEN domain containing 5)
- BMP4 (bone morphogenetic protein 4)
- BTF3P12 (basic transcription factor 3 pseudogene 12)
- C14orf93 (chromosome 14 open reading frame 93)
- C22orf46P (chromosome 22 open reading frame 46, pseudogene)
- C5 (complement C5)
- C8orf44 (chromosome 8 putative open reading frame 44)
- CBLIF (cobalamin binding intrinsic factor)
- CCDC134 (coiled-coil domain containing 134)
- CD79B (CD79b molecule)
- CFAP69 (cilia and flagella associated protein 69)
- CHM (CHM Rab escort protein)
- CHRNB1 (cholinergic receptor nicotinic beta 1 subunit)
- COX6A2 (cytochrome c oxidase subunit 6A2)
- CPED1 (cadherin like and PC-esterase domain containing 1)
- CPNE7 (copine 7)
- DNAJC28 (DnaJ heat shock protein family (Hsp40) member C28)
- EHD3 (EH domain containing 3)
- ENTPD5 (ectonucleoside triphosphate diphosphohydrolase 5)
- EPB41L5 (erythrocyte membrane protein band 4.1 like 5)
- EPHA4 (EPH receptor A4)
- ERMAP (erythroblast membrane associated protein (Scianna blood group))
- FLVCR2 (FLVCR choline and putative heme transporter 2)
- GLS2 (glutaminase 2)
- GPATCH2L (G-patch domain containing 2 like)
- GPRASP1 (G protein-coupled receptor associated sorting protein 1)
- H2AJ (H2A.J histone)
- H2BC14 (H2B clustered histone 14)
- HERC3 (HECT and RLD domain containing E3 ubiquitin protein ligase 3)
- HSPA1L (heat shock protein family A (Hsp70) member 1 like)
- IL12A (interleukin 12A)
- IRF1 (interferon regulatory factor 1)
- ITPKA (inositol-trisphosphate 3-kinase A)
- KDM8 (lysine demethylase 8 (putative))
- KIFC1 (kinesin family member C1)
- KRT8P12 (keratin 8 pseudogene 12)
- LAMC3 (laminin subunit gamma 3)
- LDAF1 (lipid droplet assembly factor 1)
- LHPP (phospholysine phosphohistidine inorganic pyrophosphate phosphatase)
- LMO2 (LIM domain only 2)
- LOC202181
- LY86 (lymphocyte antigen 86)
- MLYCD (malonyl-CoA decarboxylase)
- MYLK (myosin light chain kinase)
- NACA2 (nascent polypeptide associated complex subunit alpha 2)
- NDE1 (nudE neurodevelopment protein 1)
- NEK11 (NIMA related kinase 11)
- NOL12 (nucleolar protein 12)
- NPFFR1 (neuropeptide FF receptor 1)
- NT5M (5',3'-nucleotidase, mitochondrial)
- OR7E47P (olfactory receptor family 7 subfamily E member 47 pseudogene)
- PAIP2B (poly(A) binding protein interacting protein 2B)
- PDE12 (phosphodiesterase 12)
- PDK4 (pyruvate dehydrogenase kinase 4)
- PGP (phosphoglycolate phosphatase)
- PILRB (paired immunoglobin like type 2 receptor beta)
- PITPNM1 (phosphatidylinositol transfer protein membrane associated 1)
- PLEKHB1 (pleckstrin homology domain containing B1)
- PLPPR1 (phospholipid phosphatase related 1)
- PODXL2 (podocalyxin like 2)
- PTPRS (protein tyrosine phosphatase receptor type S)
- QPCTL (glutaminyl-peptide cyclotransferase like)
- RFPL3 (ret finger protein like 3)
- RGCC (regulator of cell cycle)
- RHPN1-AS1 (RHPN1 antisense RNA 1)
- RNF220 (ring finger protein 220)
- SAMD9 (sterile alpha motif domain containing 9)
- SH3TC1 (SH3 domain and tetratricopeptide repeats 1)
- SLC22A14 (solute carrier family 22 member 14)
- SLC22A4 (solute carrier family 22 member 4)
- SLC4A8 (solute carrier family 4 member 8)
- SLC9A2 (solute carrier family 9 member A2)
- SUV39H2 (SUV39H2 histone lysine methyltransferase)
- TAOK1 (TAO kinase 1)
- TFCP2L1 (transcription factor CP2 like 1)
- TIGD6 (tigger transposable element derived 6)
- TNFRSF8 (TNF receptor superfamily member 8)
- TRABD (TraB domain containing)
- USP20 (ubiquitin specific peptidase 20)
- VEZT (vezatin, adherens junctions transmembrane protein)
- VPS50 (VPS50 subunit of EARP/GARPII complex)
- YIF1B (Yip1 interacting factor homolog B, membrane trafficking protein)
- YPEL1 (yippee like 1)
- ZNF140 (zinc finger protein 140)
- ZNF197 (zinc finger protein 197)
- ZNF205 (zinc finger protein 205)
- ZNF222 (zinc finger protein 222)
- ZNF385D (zinc finger protein 385D)
- ZNF428 (zinc finger protein 428)
